# CPC020 VCAP 24H-BRD-A94793051-10.0

Organism: Homo sapiens
Source: Enrichr library LINCS L1000 Chem Pert
Set type: genes differentially expressed after treatment with a drug or compound
Resource: https://clue.io/

Up-regulated or higher (59):
- EDEM3 (ER degradation enhancing alpha-mannosidase like protein 3)
- C5 (complement C5)
- UBE2J1 (ubiquitin conjugating enzyme E2 J1)
- IDUA (alpha-L-iduronidase)
- DAP (death associated protein)
- CALM1 (calmodulin 1)
- CCNA2 (cyclin A2)
- GPR161 (G protein-coupled receptor 161)
- MNAT1 (MNAT1 component of CDK activating kinase)
- EZH1 (enhancer of zeste 1 polycomb repressive complex 2 subunit)
- AAGAB (alpha and gamma adaptin binding protein)
- FZD1 (frizzled class receptor 1)
- DGKE (diacylglycerol kinase epsilon)
- PTPN2 (protein tyrosine phosphatase non-receptor type 2)
- ARHGAP12 (Rho GTPase activating protein 12)
- EPN2 (epsin 2)
- CA12 (carbonic anhydrase 12)
- APBB2 (amyloid beta precursor protein binding family B member 2)
- ERG (ETS transcription factor ERG)
- ADH5 (alcohol dehydrogenase 5 (class III), chi polypeptide)
- NPRL3 (NPR3 like, GATOR1 complex subunit)
- RETREG2 (reticulophagy regulator family member 2)
- DHRS12 (dehydrogenase/reductase 12)
- PKP3 (plakophilin 3)
- ACKR4 (atypical chemokine receptor 4)
- ARID5B (AT-rich interaction domain 5B)
- DNMT3L (DNA methyltransferase 3 like)
- LSM14A (LSM14A mRNA processing body assembly factor)
- ZSCAN5A (zinc finger and SCAN domain containing 5A)
- ATF7IP (activating transcription factor 7 interacting protein)
- ATRX (ATRX chromatin remodeler)
- CCR1 (C-C motif chemokine receptor 1)
- CASP10 (caspase 10)
- CDKN1A (cyclin dependent kinase inhibitor 1A)
- ADAM20 (ADAM metallopeptidase domain 20)
- TRAPPC6A (trafficking protein particle complex subunit 6A)
- MARS1 (methionyl-tRNA synthetase 1)
- CLCN7 (Cl-/H+ antiporter 7)
- SOS2 (SOS Ras/Rho guanine nucleotide exchange factor 2)
- CFH (complement factor H)
- FBXO11 (F-box protein 11)
- DDIT4 (DNA damage inducible transcript 4)
- HEXA (hexosaminidase subunit alpha)
- CSDE1 (cold shock domain containing E1)
- ADCY1 (adenylate cyclase 1)
- ADCYAP1 (adenylate cyclase activating polypeptide 1)
- CFLAR (CASP8 and FADD like apoptosis regulator)
- GADD45B (growth arrest and DNA damage inducible beta)
- CYP2A7 (cytochrome P450 family 2 subfamily A member 7)
- CEBPD (CCAAT enhancer binding protein delta)
- DCTN5 (dynactin subunit 5)
- F11R (F11 receptor)
- EHD1 (EH domain containing 1)
- AMDHD2 (amidohydrolase domain containing 2)
- IFNA2 (interferon alpha 2)
- NOTCH1 (notch receptor 1)
- PTGES (prostaglandin E synthase)
- ME2 (malic enzyme 2)
- ARHGAP28 (Rho GTPase activating protein 28)

Down-regulated or lower (99):
- CDKN2D (cyclin dependent kinase inhibitor 2D)
- TRAPPC13 (trafficking protein particle complex subunit 13)
- LINC00652 (long independently transcribed non-coding RNA 652)
- ADAM5 (ADAM metallopeptidase domain 5 (pseudogene))
- LAGE3 (L antigen family member 3)
- TEAD3 (TEA domain transcription factor 3)
- C2CD2 (C2 calcium dependent domain containing 2)
- RPL39L (ribosomal protein L39 like)
- HTR3A (5-hydroxytryptamine receptor 3A)
- IREB2 (iron responsive element binding protein 2)
- IKBKE (inhibitor of nuclear factor kappa B kinase subunit epsilon)
- CHML (CHM like Rab escort protein)
- ARMC8 (armadillo repeat containing 8)
- CNGB3 (cyclic nucleotide gated channel subunit beta 3)
- IL1B (interleukin 1 beta)
- CD3E (CD3 epsilon subunit of T-cell receptor complex)
- REEP4 (receptor accessory protein 4)
- GABRG2 (gamma-aminobutyric acid type A receptor subunit gamma2)
- KCNJ12 (potassium inwardly rectifying channel subfamily J member 12)
- PSMG1 (proteasome assembly chaperone 1)
- SNCA (synuclein alpha)
- BICD2 (BICD cargo adaptor 2)
- DCAKD (dephospho-CoA kinase domain containing)
- HS6ST1 (heparan sulfate 6-O-sulfotransferase 1)
- NUP133 (nucleoporin 133)
- ADGRE3 (adhesion G protein-coupled receptor E3)
- FOLH1 (folate hydrolase 1)
- AKT1 (AKT serine/threonine kinase 1)
- GAS7 (growth arrest specific 7)
- TIMM17B (translocase of inner mitochondrial membrane 17B)
- AMD1 (adenosylmethionine decarboxylase 1)
- GRID2 (glutamate ionotropic receptor delta type subunit 2)
- BCL6 (BCL6 transcription repressor)
- PLEKHH3 (pleckstrin homology, MyTH4 and FERM domain containing H3)
- REEP5 (receptor accessory protein 5)
- DUSP3 (dual specificity phosphatase 3)
- H2AC6 (H2A clustered histone 6)
- C19orf53 (chromosome 19 open reading frame 53)
- GPATCH3 (G-patch domain containing 3)
- CLK4 (CDC like kinase 4)
- PRR5 (proline rich 5)
- ANKHD1 (ankyrin repeat and KH domain containing 1)
- HLA-DRA (major histocompatibility complex, class II, DR alpha)
- PIP4K2B (phosphatidylinositol-5-phosphate 4-kinase type 2 beta)
- ADSS2 (adenylosuccinate synthase 2)
- HMGCS1 (3-hydroxy-3-methylglutaryl-CoA synthase 1)
- IL27RA (interleukin 27 receptor subunit alpha)
- GUCY1A2 (guanylate cyclase 1 soluble subunit alpha 2)
- ARHGEF40 (Rho guanine nucleotide exchange factor 40)
- ITCH (itchy E3 ubiquitin protein ligase)
- AMH (anti-Mullerian hormone)
- EED (embryonic ectoderm development)
- CPNE6 (copine 6)
- AMBRA1 (autophagy and beclin 1 regulator 1)
- AP1S1 (adaptor related protein complex 1 subunit sigma 1)
- CNOT4 (CCR4-NOT transcription complex subunit 4)
- CD47 (CD47 molecule)
- CRISP3 (cysteine rich secretory protein 3)
- TGFBR2 (transforming growth factor beta receptor 2)
- CCNC (cyclin C)
- DBN1 (drebrin 1)
- ASNS (asparagine synthetase (glutamine-hydrolyzing))
- DEGS1 (delta 4-desaturase, sphingolipid 1)
- GPX7 (glutathione peroxidase 7)
- UBE3C (ubiquitin protein ligase E3C)
- PTPRK (protein tyrosine phosphatase receptor type K)
- PAFAH1B3 (platelet activating factor acetylhydrolase 1b catalytic subunit 3)
- ACTR5 (actin related protein 5)
- SHB (SH2 domain containing adaptor protein B)
- GTPBP4 (GTP binding protein 4)
- FXYD7 (FXYD domain containing ion transport regulator 7)
- ARL1 (ARF like GTPase 1)
- KIF14 (kinesin family member 14)
- ADGRA2 (adhesion G protein-coupled receptor A2)
- INPP5B (inositol polyphosphate-5-phosphatase B)
- ARF6 (ARF GTPase 6)
- HTR2C (5-hydroxytryptamine receptor 2C)
- ARAP3 (ArfGAP with RhoGAP domain, ankyrin repeat and PH domain 3)
- ANO10 (anoctamin 10)
- CDC14A (cell division cycle 14A)
- STAT5B (signal transducer and activator of transcription 5B)
- SPTAN1 (spectrin alpha, non-erythrocytic 1)
- SNHG20 (small nucleolar RNA host gene 20)
- HGF (hepatocyte growth factor)
- PHC1 (polyhomeotic homolog 1)
- EID1 (EP300 interacting inhibitor of differentiation 1)
- BTF3P11 (basic transcription factor 3 pseudogene 11)
- C6orf62 (chromosome 6 open reading frame 62)
- GK (glycerol kinase)
- ANKRD12 (ankyrin repeat domain 12)
- CLCA1 (chloride channel accessory 1)
- CIAO3 (cytosolic iron-sulfur assembly component 3)
- H2AC4 (H2A clustered histone 4)
- APPBP2 (amyloid beta precursor protein binding protein 2)
- AGGF1 (angiogenic factor with G-patch and FHA domains 1)
- ATP8B2 (ATPase phospholipid transporting 8B2)
- CRK (CRK proto-oncogene, adaptor protein)
- SMNDC1 (survival motor neuron domain containing 1)
- ATP6V1D (ATPase H+ transporting V1 subunit D)
